# CPC006 MCF7 6H-abt-888 (veliparib)-10.0

Organism: Homo sapiens
Source: Enrichr library LINCS L1000 Chem Pert
Set type: genes differentially expressed after treatment with a drug or compound
Resource: https://clue.io/

Up-regulated or higher (19):
- BRD3OS (BRD3 opposite strand)
- FBXO9 (F-box protein 9)
- RENBP (renin binding protein)
- ZNF674 (zinc finger protein 674)
- ALG12 (ALG12 alpha-1,6-mannosyltransferase)
- EPHX2 (epoxide hydrolase 2)
- ADCK2 (aarF domain containing kinase 2)
- TMEM132A (transmembrane protein 132A)
- APMAP (adipocyte plasma membrane associated protein)
- KCNK5 (potassium two pore domain channel subfamily K member 5)
- IQSEC3 (IQ motif and Sec7 domain ArfGEF 3)
- ALG8 (ALG8 alpha-1,3-glucosyltransferase)
- NPM1 (nucleophosmin 1)
- PTMA (prothymosin alpha)
- CCND2 (cyclin D2)
- MSX1 (msh homeobox 1)
- NR4A2 (nuclear receptor subfamily 4 group A member 2)
- MAPRE3 (microtubule associated protein RP/EB family member 3)
- PLXNB2 (plexin B2)

Down-regulated or lower (7):
ICAM3, GLP2R, LYRM1, GULP1, ACTL8, CAV1, BABAM2
